Differentially Expressed Genes In Brainstem Of HD Q175 Mice PMID26900923
Homo sapiens, Enrichr library HDSigDB Human 2021

Study: PMID:26900923
Set type: gene signatures collected for Huntington's disease research
Resource: https://www.hdinhd.org/

Genes (746):
AACS, AASS, ABCA1, ABCA2, ABCA8, ABCG1, ABHD1, ABHD3, ABL1, ACAP2, ACAT2, ACOT1, ACOT2, ACSBG1, ACSL3, ACSM3, ACSS2, ACSS3, ACY3, ADA, ADAM10, ADAM17, ADCY7, ADGRG6, ADO,
ADSS1, AFAP1, AGT, ALCAM, ALDH3B1, ALDH3B2, ALDOC, AMY1A, AMY1B, AMY1C, AMY2A, AMY2B, ANGPT1, ANKRD13A, ANKRD13D, ANKRD40, ANKUB1, ANLN, ANO10, ANP32E, ANTXR1, ANXA5, APBB1IP, APBB2, APLN,
APLP1, APLP2, APOD, APOLD1, APOOL, ARC, ARFGAP3, ARFIP1, ARHGDIG, ARHGEF10, ARHGEF2, ARHGEF37, ARPC1B, ARSB, ARSG, ASPA, ATF5, ATL2, ATL3, ATP10B, ATP11A, ATP13A4, ATP1B3, ATP6V1G2, ATP7A,
ATP9A, B2M, B4GALNT4, BAALC, BAZ2B, BCAS1, BCHE, BCOR, BRINP3, BST2, BTBD16, BTBD17, C1QTNF12, CA13, CA2, CA5B, CACNA2D4, CARD19, CARHSP1, CBLN1, CBS, CCBE1, CCDC88A, CCDC9B, CCL15,
CCL18, CCL23, CCL3, CCL3L1, CCL3L3, CCND2, CCP110, CD82, CDC42EP2, CDC42EP4, CDH11, CDH19, CDKN1C, CEP19, CFLAR, CHD7, CHDH, CHGB, CHI3L1, CHN2, CHP2, CHST3, CILK1, CLCA4, CLDN11,
CLDN14, CLEC7A, CLIC4, CLMN, CNKSR3, CNN3, CNTN2, COBLL1, COL9A2, COL9A3, COX6B2, COX7A1, CPE, CPOX, CPT2, CPXM2, CREB3L2, CSAD, CST7, CTNNA1, CTNND1, CYB5R2, CYP2J2, CYP51A1, CYTH1,
DAO, DCDC2, DDR1, DDX60, DECR1, DENND11, DENND2B, DEPDC1B, DESI1, DGAT2, DHCR24, DHCR7, DIPK1C, DIPK2A, DIXDC1, DLL1, DMBX1, DMRTA1, DNAH8, DOCK9, DPYSL5, DSCAML1, DSEL, DUSP15, DUSP3,
E2F2, ECE2, ECH1, EDA2R, EFHD1, EGLN3, EHD1, EID1, ELAVL3, ELF1, ELL2, ELOVL2, EMILIN2, ENHO, ENPP1, ENPP3, ENPP6, EPB41L2, EPHX1, EPN2, ERAP1, ERBB3, ERBIN, ESR1, ETNPPL,
ETV1, ETV4, ETV5, EVI2A, EYA4, EZR, FA2H, FAAH, FABP5, FABP5P3, FADS1, FADS2, FAM120C, FAM234A, FAM53B, FBXL3, FBXO32, FBXW12, FCGR2A, FCGR2B, FCGR2C, FDFT1, FDPS, FGD3, FGF1,
FGF7, FGFR2, FGFR3, FIBIN, FJX1, FKBP14, FLVCR1, FNBP1, FOLH1, FOLH1B, FOXO1, FOXO4, FRAS1, FRMD4A, FTH1, FYB1, GAB2, GAB4, GABBR1, GADD45A, GALNT10, GALNT11, GALNT4, GALNT6, GALNT7,
GATM, GCA, GDPD5, GFRA1, GID4, GJA1, GJC2, GJC3, GLCCI1, GLRX2, GLUD1, GLUD2, GLUL, GNB4, GNG11, GNG12, GOLGA7B, GPR155, GPR62, GPSM2, GREB1, GRHPR, GRIA1, GRIN2C, GRK3,
GRK4, GRM3, GSG1L, GSN, GSS, GSTM1, GSTM2, GSTM3, GSTM5, GTF2E1, GTF2I, H1-2, H1-4, H2BC10, H2BC21, H2BC4, H2BC5, H2BC6, H2BC7, H2BC8, HADHA, HBEGF, HEBP1, HES5, HEYL,
HFE, HHIP, HID1, HIP1R, HMGCR, HOXA6, HOXA9, HOXD9, HRH1, HSD11B1, HSD17B4, HSD17B7, HSDL2, HTRA3, HTT, IFI27, IFI27L1, IFI27L2, IFI44, IFIH1, IFIT1, IFIT1B, IFIT2, IFIT3, IGFBP4,
IGSF1, IKZF2, IL12RB1, IL17B, IL17RB, IL33, INKA2, INPP5F, INPPL1, INSIG1, INTS4, IQCB1, IRF7, IRGM, ITGA7, ITGAD, ITGAV, ITGAX, ITIH3, ITPRID2, JAK2, JAM2, JAM3, JUP, KAZN,
KCNA6, KCNIP3, KCNK13, KCTD10, KCTD12, KCTD3, KCTD5, KIAA0930, KIF13B, KIRREL3, KLHL2, KNDC1, KTN1, LAD1, LAMP2, LCORL, LCTL, LDB3, LDLR, LDLRAD3, LGALS3BP, LGI3, LGI4, LHFPL2, LIMA1,
LIMD1, LIN28B, LIPE, LIX1L, LMNTD1, LPAR6, LRCH3, LRIG1, LRIG3, LRP10, LRP4, LRRC4, LRRC42, LRRC8D, LRRN1, LRRTM3, LSS, MACROD1, MAGEL2, MAL, MAML2, MAP6D1, MAPKAPK3, MARCHF1, MARCHF8,
MARCKSL1, MASP1, MEGF10, MEGF11, MEST, MFSD2A, MIF4GD, MIR1249, MKRN1, MKRN4P, MLH3, MMD2, MNDA, MOBP, MPEG1, MPP2, MRAS, MRM1, MSANTD1, MSANTD3-TMEFF1, MSMO1, MTHFR, MTSS2, MVD, MVK,
MYBPC1, MYH6, MYO1D, MYO1E, NCAN, NCKAP5, NDE1, NDP, NDRG2, NECTIN1, NEK7, NEK9, NEO1, NF2, NFE2L2, NFE2L3, NFIB, NFYA, NGFR, NHLRC4, NIBAN2, NIPAL3, NKAIN4, NMI, NOD1,
NOTCH1, NPC1, NRARP, NRSN2, NSDHL, NTSR2, OASL2P, OLIG1, OLIG2, OMG, OPN4, OSBPL5, OTUD7B, OXSR1, P2RX4, P2RX7, P4HA3, PAK2, PAQR6, PARD3, PARP12, PBXIP1, PCDH15, PCDHGA10, PCDHGA11,
PCDHGA9, PCDHGB1, PCDHGB2, PCOLCE2, PCYT2, PDE8A, PDGFD, PDLIM2, PDLIM5, PDZRN4, PEA15, PELI1, PEX5L, PGM1, PHACTR1, PHACTR4, PHF21A, PHKA1, PHLPP1, PIGA, PIGH, PITPNC1, PLA2G4A, PLA2G7, PLCG2,
PLD1, PLEKHO2, PLP1, PLPP2, PLPP3, PLPPR5, PLS1, PLSCR1, PLXDC2, PLXNB3, PMM1, PMM2, PMP22, PNMA3, POC1A, POC1B-GALNT4, POLR2A, PON2, PON3, POU3F3, PPL, PPP1R3C, PPP2R3A, PPP6C, PRADC1,
PRAG1, PREX1, PRKAG3, PRKCQ, PRKD3, PRNP, PROCA1, PROX1, PRPS2, PRR18, PRRG1, PRXL2A, PSAT1, PTK2, PTPN13, PTPRD, PYHIN1, QDPR, QKI, RAB20, RAB31, RAB37, RAG1, RASAL2, RB1,
RBL2, RCN2, RDH11, RDM1, RDX, REEP3, RETREG1, RFTN2, RHOBTB3, RHOG, RHOJ, RIMKLB, RNF130, RNF144A, RNF43, RNF7, RNGTT, RNPEP, ROR2, RP2, RPS6KA5, RRBP1, RRM2B, RUBCN, RYR1,
S100B, S1PR1, SACK1B, SACK1D, SALL1, SALL2, SATB1, SC5D, SCAMP2, SCD, SEC24D, SELENOT, SEMA3D, SEMA4A, SEMA4D, SEPTIN11, SEPTIN5, SEPTIN7, SERINC5, SERPINA3, SERPINB1, SERPINB6, SERTAD2, SFRP5, SFT2D2,
SFXN5, SGPP1, SH3BGRL, SH3BP5, SH3D19, SH3GLB1, SH3TC2, SHC4, SIRT2, SKAP2, SLC12A2, SLC13A5, SLC1A2, SLC25A1, SLC25A18, SLC29A1, SLC31A1, SLC34A3, SLC35F2, SLC37A3, SLC45A3, SLC4A1AP, SLC4A2, SLC67A1, SLC6A11,
SLC7A10, SMAD3, SMOC1, SMURF2, SNX18, SOX8, SPARC, SPARCL1, SPATA13, SPATA2, SPNS2, SPOCK3, SPOP, SQLE, SREBF1, SRPK3, SS18, SSPOP, STAG2, STAM2, STAT1, STRN, SULF2, SYNE3, SYNGR2,
SYP, TASOR, TBC1D8B, TBC1D9B, TCF12, TCF4, TEX261, TFDP1, TFDP2, TFDP3, THBS2, THSD1, THSD7A, THY1, TJP2, TKT, TLCD1, TLN1, TM7SF2, TM7SF3, TMC3, TMC6, TMC7, TMCC3, TMED5,
TMED7, TMED7-TICAM2, TMEFF1, TMEM144, TMEM150A, TMEM179, TMEM185B, TMEM25, TMEM268, TMEM278, TMEM97, TMEM98, TMOD1, TMPRSS5, TMPRSS7, TMTC2, TNFAIP6, TNFRSF13C, TNNI1, TNS3, TOP2B, TOR1AIP1, TPPP, TPRKB, TRAF6,
TRAK2, TRIM25, TRIM56, TRIM59, TRIP4, TRNP1, TSPAN15, TSPAN2, TSPYL2, TST, TTYH1, TXNDC16, UBAP1L, UBL3, UGP2, UGT8, UNC5B, USP18, USP25, USP41P, USP54, VASH1, VEGFA, VMAC, VWA1,
VWA5A, VXN, WASF2, WDR6, WIPF1, WLS, WNT3, XAF1, YPEL2, YWHAH, ZCCHC24, ZER1, ZFAND6, ZFP14, ZHX2, ZMPSTE24, ZNF180, ZNF467, ZNF488, ZNF608, ZRANB2
